Set: CPC010 HCC515 6H-geldanamycin-10.0
Species: Homo sapiens
Database: Enrichr library LINCS L1000 Chem Pert
Set type: genes differentially expressed after treatment with a drug or compound
Resource: https://clue.io/

Up-regulated or higher (138):
BRD3OS, GID8, EID1, MELK, CTDP1, SSTR3, CFAP45, PLSCR4, ACP2, RPL18, DDX19A, SNAPC3, NAXD, BATF, POLR2J, AGGF1, SOD2, EPN2, ADAM18, CASQ2, HSD17B11, POLG2, CHST5, ZNF132, DTYMK,
CXCL10, MAIP1, BSPRY, BTNL2, EEF1D, POP5, CA12, IARS1, PLS1, MCOLN1, TMEM39B, EML3, FBN1, USP14, RNASEH2A, GDI2, STIMATE, ATP2C1, HSPH1, KLHL21, PROM1, DSG2, DNMT3L, GOLGB1, VEGFA,
AJAP1, CNGB3, FGA, PSMB8, CNOT8, ENSA, CASP1, RFPL2, RFX1, GYG1, SIKE1, CEP104, SPPL2B, SOX11, EPAS1, GADD45A, PLXNA1, POLR3F, CZIB, AURKA, CEBPB, OSER1, MAPKAPK5-AS1, SLC38A7, PKIG,
ABCC2, GPRASP1, ASRGL1, PHGDH, CCL25, ACTN2, CRTAP, EZH1, AMIGO2, PODXL, NQO2, ACP1, CTDSP1, DICER1, THAP11, SQLE, COPS7A, CFH, JUN, CFAP410, PDE4DIP, SLC30A10, PPP1R14B, UBE3B, ABL1,
CENPC, RGS5, IGHM, AKR1C2, SRGN, FASTKD1, HSP90B1, FNBP1, EIF2B2, PRKAG2, APEH, SLC3A2, NREP, CNTN1, ZNF586, PLSCR2, CRB1, POLE2, ERLIN1, ATP1B2, ATP11B, RITA1, FRS3, RPA2, SPINK2,
AKAP8L, FSCN1, SLC22A1, IFI44L, ARHGAP28, SLC29A1, CTBP2, BCL6, RPL31, C5, CDHR1, SRC, AMMECR1

Down-regulated or lower (67):
- CADM4 (cell adhesion molecule 4)
- CCL5 (C-C motif chemokine ligand 5)
- EIF1AX (eukaryotic translation initiation factor 1A X-linked)
- BMP7 (bone morphogenetic protein 7)
- COX7C (cytochrome c oxidase subunit 7C)
- AMDHD2 (amidohydrolase domain containing 2)
- ELAC1 (elaC ribonuclease Z 1)
- FBXO9 (F-box protein 9)
- ABCC8 (ATP binding cassette subfamily C member 8)
- ID3 (inhibitor of DNA binding 3)
- DOCK6 (dedicator of cytokinesis 6)
- GPR65 (G protein-coupled receptor 65)
- USP22 (ubiquitin specific peptidase 22)
- ITIH4 (inter-alpha-trypsin inhibitor heavy chain 4)
- ATF4 (activating transcription factor 4)
- CTRL (chymotrypsin like)
- XBP1 (X-box binding protein 1)
- GNL3L (G protein nucleolar 3 like)
- CARMIL1 (capping protein regulator and myosin 1 linker 1)
- CD47 (CD47 molecule)
- BBS4 (Bardet-Biedl syndrome 4)
- CCDC40 (coiled-coil domain 40 molecular ruler complex subunit)
- DPYSL4 (dihydropyrimidinase like 4)
- ABCC6 (ATP binding cassette subfamily C member 6)
- ALOX5AP (arachidonate 5-lipoxygenase activating protein)
- DMC1 (DNA meiotic recombinase 1)
- NUP93 (nucleoporin 93)
- NRF1 (nuclear respiratory factor 1)
- CEP85 (centrosomal protein 85)
- FMO2 (flavin containing dimethylaniline monoxygenase 2)
- ACSBG1 (acyl-CoA synthetase bubblegum family member 1)
- ADRA1A (adrenoceptor alpha 1A)
- BLCAP (BLCAP apoptosis inducing factor)
- DPT (dermatopontin)
- CCDC33 (coiled-coil domain containing 33)
- BNC2 (basonuclin zinc finger protein 2)
- B4GALNT1 (beta-1,4-N-acetyl-galactosaminyltransferase 1)
- LRP3 (LDL receptor related protein 3)
- CD3E (CD3 epsilon subunit of T-cell receptor complex)
- CNOT4 (CCR4-NOT transcription complex subunit 4)
- RAC2 (Rac family small GTPase 2)
- CALU (calumenin)
- ARID4B (AT-rich interaction domain 4B)
- HIP1R (huntingtin interacting protein 1 related)
- BABAM2 (BRISC and BRCA1 A complex member 2)
- ITCH (itchy E3 ubiquitin protein ligase)
- EHMT1 (euchromatic histone lysine methyltransferase 1)
- OGFRL1 (opioid growth factor receptor like 1)
- CLDN18 (claudin 18)
- BUB1 (BUB1 mitotic checkpoint serine/threonine kinase)
- FRS2 (fibroblast growth factor receptor substrate 2)
- ADCK2 (aarF domain containing kinase 2)
- FGA (fibrinogen alpha chain)
- AOX1 (aldehyde oxidase 1)
- CDH2 (cadherin 2)
- CASC3 (CASC3 exon junction complex subunit)
- EPS8L2 (EPS8 signaling adaptor L2)
- PRR14 (proline rich 14)
- CASQ1 (calsequestrin 1)
- DCP1A (decapping mRNA 1A)
- EFCAB11 (EF-hand calcium binding domain 11)
- GPRASP3 (G protein-coupled receptor associated sorting protein family member 3)
- IMPG1 (interphotoreceptor matrix proteoglycan 1)
- EPAS1 (endothelial PAS domain protein 1)
- H2BC8 (H2B clustered histone 8)
- ALPL (alkaline phosphatase, biomineralization associated)
- ID4 (inhibitor of DNA binding 4)
